# BCL11A KO MOUSE GSE28333 CREEDSID GENE 1542 DOWN

Organism: Mus musculus (genes given as human orthologs)
Source: ChEA3 benchmark signatures
Content: genes that go down after a single transcription factor is knocked out, knocked down or overexpressed (GEO study)

Genes (205):
LAMTOR4, KLHL6, ATP5MC3, IGHM, RPSA, EVI2B, VIM, RPS23, PIGQ, OAZ1, MZB1, S100A9, LY6D, HSP90AB1, HP, MPO, TYROBP, FCER1G, HNRNPA0, EIF4A2, LRG1, ALOX5AP, RNF11, JUND, DSTN,
LGALS3, PDE2A, CYBA, TMSB4X, RPL7A, SLC25A39, RPL39, CD36, RPL11, EEF1A1, MMP9, DEGS1, NIBAN3, IER2, PGK1, FIS1, ADIPOR1, IFI30, EEF1B2, GPX1, ATP1B1, GNG10, CBFB, MYL6, ACTB,
HAGH, PTPN6, KLF4, ZFP36L1, JUN, PPP1CA, CCNDBP1, REC114, ERO1A, CAMP, THBS1, BNIP3L, RPS29, PTMA, CCNL1, LGALS1, RGS2, RPL18A, PRG2, RPS17, ANXA2, MYB, TUBA1B, BACH2, RPS2,
PLBD1, LTF, CERK, ARHGDIB, NCF1, CD79B, ACTG1, S100A4, HSPD1, ARPC2, CNN2, PLAC8, SERP1, ANXA3, PRDX3, GDA, CD177, CD52, RPL26, TMSB10, PPIA, SPIB, BTG1, TECR, FAM220A,
CORO1A, MSRA, PGAM1, CYBB, BLNK, RPS5, RHOB, CCL3, ALAS2, RPL13, LDHA, KLF6, S100A8, NME2, NOP58, RANBP1, PFN1, DUSP6, EMP3, VPREB3, JCHAIN, PGLYRP1, CTSG, POU2AF1, RPL38,
NPM1, SH3BGRL3, RPL6, RPL32, PABPC1, C1QBP, ANXA1, PEBP1, CD69, SNHG8, ARRB2, RPLP1, S100A11, ARPC1B, LCP1, MMP8, GHITM, RPL10A, IGLC2, PKM, LILRB4, MACROH2A1, ACTR3, EIF5A, PSMD8,
RAC2, RPL36A, GABARAPL2, RPS8, FAU, CAPZB, DUSP1, HSP90B1, CRIP1, ITGB2, NFKBIA, PRDX5, CEACAM1, ISCU, PRXL2A, RPL21, PYGL, YBX3, ARHGDIA, ITGAM, LCN2, PAFAH1B3, PRTN3, GMFG, EPX,
KLF2, XIST, RPS14, RPS26, CD72, FPR2, TPT1, ZFP36, NR2F6, RHOG, LSP1, TIFA, SNX2, SLPI, SMARCA4, EGR1, AKAP12, FOS, RPS4X, RPL35A, WNK1, S100A6, RPL3, RPLP0, SPECC1,
TSPAN13, RPL10, PSME1, PGLS, CDC25B
